Set: Colon Tissue Elf4 Colitis GSE121305 1
Species: Mus musculus
Database: Enrichr library RNAseq Automatic GEO Signatures Mouse
Study: GSE121305
Set type: genes differentially expressed between conditions of a GEO RNA-seq study

Up-regulated or higher (250):
Abca1, Abcc5, Adam23, Adamts7, Adarb1, Adcy5, AI607873, Akap12, Angpt2, Antxr1, Apod, Arg1, Arg2, Arhgef17, Axl, Bmp1, Bmpr2, Btbd3, Cacng7, Cadm3, Calcoco1, Calcrl, Ccl7, Ccl9, Ccn2,
Cd200, Cd300lf, Cd302, Cd93, Cdh5, Cds2, Ces1g, Chst15, Clec4e, Clmp, Cnn3, Col12a1, Col18a1, Col4a1, Col4a2, Col5a1, Col5a2, Col6a1, Col6a2, Crispld2, Ctla2a, Ctsl, Cxcl1, Cxcl2, Cxcl3,
Cxcl5, Cyyr1, Dcn, Degs1, Dennd4a, Dennd5a, Dmxl2, Dtx4, Emcn, Emilin1, Eng, Nbl1, Epn2, Ereg, Erg, Esm1, Fam20c, Fbln2, Fgf7, Fgfr1, Filip1, Fkbp10, Flt1, Fmnl2, Fmo2,
Fndc1, Fndc3b, Fnip1, Fnip2, Foxf1, Fstl1, Fzd4, G0s2, Gab2, Gabarapl1, Gal, Garre1, Gas7, Gclc, Gigyf1, Gja1, Gm13889, Golm2, Gpm6b, Gpr146, Gprc5b, Grina, Grk5, H6pd, Hmcn2,
Hmox1, Hspb1, Hspb7, Hspb8, Ifitm1, Ifitm2, Ifnar2, Igf1r, Igfbp3, Igfbp4, Igfbp5, Ighv1-69, Il1r2, Il1rl1, Il1rl2, Irak3, Iscu, Itga5, Itgb3, Jam2, Jam3, Jdp2, Klf13, Klf2, Klf9,
Klhl24, Lama1, Lama2, Lama5, Lamb1, Lamb2, Lamc1, Layn, Lgi4, Lgmn, LHFP, Lilrb4b, Loxl1, Loxl2, Lrp1, Lrrc32, Lrrc58, Lyve1, Map3k8, Map4k4, Mecp2, Med13l, Medag, Mgp, Mmp10,
Mmp14, Mmp2, Mmp3, Mmrn1, Mospd1, Msrb3, Mt2, Musk, Nfatc4, Nfkbia, Nid1, Nlgn2, Olfm1, P3h1, Pakap, Pcdhgc3, Pcnx1, Pde4b, Pde7b, Pdgfra, Pdgfrb, Pdzd2, Peg3, Peli2, Pi15,
Pla1a, Pla2g7, Plac9, Plcb4, Pld3, Plod1, Plxnd1, Ppfibp1, Ppp1r2, Prickle2, Prkar2b, Pkd2, Pros1, Ptbp2, Ptges, Ptgs1, Ptgs2, Ptk7, Pxdn, Qki, Rab31, Rasa3, Rbpms, Reln, Renbp,
Rgl1, Rgs4, Rhoj, Rhoq, Rhou, Rnf125, Robo4, Rora, Sdk1, Sema3f, Serinc5, Serpina3n, Serpine1, Sh3pxd2b, Slc16a3, Slc36a4, Slc39a14, Slc43a2, Slc43a3, Slc7a8, Slit3, Snx18, Sod3, Sorbs3, Spire1,
Spon1, Spry1, Srpx2, Steap4, Tacc1, Tcp11l2, Tfpi, Tgfbr3, Thsd7a, Timp2, Tmem252, Tmem38b, Tnc, Tns2, Tsc22d1, Tspyl2, Ubxn7, Vip, Wipi1, Wwtr1, Zbtb20, Zfand5, Zfp36l1, Zhx3, Znrf1

Down-regulated or lower (250):
Stxbp2, Dera, Mlx, Erbb2, Oma1, Pycard, Cyp51, Arap2, Gvin-ps5, Uqcrc2, Fhip1b, Chchd3, Hmgcr, Hmgcs1, Flnb, Slc25a11, Tuba4a, Ptpn18, Atp8b1, Pafah1b3, Psen1, Fam241b, Slc44a3, Atp5pb, Ndufa9,
Tmc8, Gcc2, Rbm14, Sdhd, Atp5mf, Galnt4, Ccnd1, Slc25a13, Dhcr7, Mrpl12, Mrpl42, Amd1, Prelid2, Ak2, Fdps, Aacs, Prelid3b, Metrnl, Tlr1, Aco2, Acsl5, Atp5f1d, Atp5po, Atp8a1, Slc4a7,
Tm9sf4, Nudt19, Ddah1, Chid1, Tpd52, Ccna2, Dolpp1, Smim15, Coro1b, Cracd, Arhgap12, Slc39a11, Tep1, Vps53, St3gal4, Sqor, Mcu, Exosc6, Bpnt1, Gmds, Vasp, Lzts3, Pik3c2b, Shtn1, Tmem238,
Ndufa10, Slc35a1, Paqr5, Gss, Dstn, Melk, Stard4, Anxa2, Tyk2, Acads, Gm28438, Smpd3, Atp1a1, Atp5f1a, Hsd17b12, Dhcr24, Fgfbp1, Rhbg, Mlec, Cd7, Cox5a, Letm1, Plcl2, Plec, Kpna2,
Tubb4b, Glod5, Bag1, Myo19, Csrp2, Vsig10, Ndufab1, Ap1s1, Slc39a9, Dpagt1, Ripk3, Cgref1, Lpar5, Alpk1, Tvp23b, Dnajb11, Atp5me, Il18, Ndufv2, Mfsd2a, Cmpk1, Kcne3, Atp5mc1, Yif1a, Cox7a2,
1110059E24Rik, Pmm2, Pon3, Gnpnat1, Casp1, Plch2, Apeh, Atp5if1, Lima1, Dynll1, Homer2, Flrt3, Ppa2, Ppif, Cyb5b, Idi1, Suclg1, Nat2, Ldah, Txn2, Idh3b, Atp5mc3, Cox7b, Tradd, Coa3,
Sdhb, Abcc3, Cd38, Timcc, Ccdc116, Cbr1, Cycs, Plp2, Ap1g2, Ndufb5, Cox6b1, Agpat4, Rcor1, Vdr, Erg28, Txn1, Shmt1, Jpt1, Msmo1, Anxa3, Fkbp4, Impa1, Fam110c, Traf4, Prkcz,
Fut8, Entpd6, Kcnk6, Sqle, S100a10, Riox2, Cox7c, Ccnd2, Plekhb2, Atp5mj, Cox5b, Slc35c1, Tnfrsf11a, Ggt6, Plekha2, Fbxo25, Idh3a, Atp9a, Cyc1, Fdft1, Scamp2, Nnt, Pak1, Mgat3, Elf4,
AU040320, Tns4, Acad11, Cox6c, E2f2, Nipsnap3b, Sult1c2, Tes, Plpp5, Dock5, Sh3bgrl2, Uhrf1, Gpd2, AC149090.1, Il17rc, Agpat2, Ptcd2, Arl1, Blnk, Tln2, Phkb, Tufm, Arf6, Gm43302, Eps8,
Spaca4, Ormdl2, Tbc1d13, Zfp706, Glo1, Myb, Tlcd3a, Ndufs4, Slc25a5, Prag1, Rab25, Myo18a, Fh1, Syngr2, Atp5f1c, Ptpn3, Slc7a7, Raph1, Bdh1, Ebp, Trim16, Macir, Nipal2, Sptlc2, Dgka
